CPC006 AGS 6H-vorinostat-11.1
Homo sapiens, Enrichr library LINCS L1000 Chem Pert

Set type: genes differentially expressed after treatment with a drug or compound
Resource: https://clue.io/

Up-regulated or higher (187):
ABR, ACADL, ACKR4, ACLY, ACOT9, ACOX1, ACVR2B, ADCK2, AGL, AGO1, AIRIM, AK2, ALAD, ALAS1, ALDH7A1, ALG8, AP3B1, APBA1, APIP, APMAP, APOE, APOOL, AQP1, AQP4, ARF3,
ARHGAP28, ARHGAP35, ARIH1, ARL4C, ATAD2, ATP6V0A2, ATP6V1D, ATXN2L, AURKA, BAP1, BAX, BIN3, BIRC2, BIRC5, BMAL1, BMP10, BNIP3, BTF3P11, C11orf71, C1orf35, CA12, CA14, CAPN10, CAPN9, CARMIL1,
CCDC144A, CCDC59, CCHCR1, CCNA2, CCND2, CCR1, CCT6A, CD163, CD164, CD58, CDC14B, CDC16, CDK13, CDS2, CEP72, CES2, CHMP4A, CLEC16A, CLEC4A, CLPTM1, COCH, COL1A1, COPS7B, COPS8, CPNE6,
CREG1, CRH, CYP51A1, DCHS2, DGCR8, DHRS12, DICER1, DMWD, DNAH3, DNAJC16, DNASE1L3, DRD1, DST, EDA, EDEM3, EGFR, ELK1, ENPP1, EPHA3, EPOR, ERBB3, F7, FBXL12, GABRA6, GADD45A,
GALR2, GALR3, GAPVD1, GHR, GINS3, GNAI3, GOLGA1, GRK6, GRTP1, GTF2H3, GUSBP11, H2AX, H2AZ2, H2BC13, HBS1L, HFE, HLA-DRA, HMOX2, HNRNPL, HSP90AA1, HSPH1, IGFBP1, IL22RA1, ISOC1, ITFG1,
ITGA7, ITGB3, JAG2, KCNN4, KLHL11, KLHL26, MAP3K4, MCOLN1, MELK, MLLT11, MRPL33, MXI1, NEU2, NFIB, NOTCH1, NPAS2, NPM1, NPTN, NPTX1, NR0B1, NR0B2, NR2F6, NSG2, PACSIN3, PATJ,
PDE4A, PIN1P1, PLS1, PMPCA, PNLIPRP2, PODXL, POU3F2, PPP2R5D, PRCP, PRDX6, PROS1, PRY, PTPRF, RADX, RARB, RASA1, RELB, REX1BD, RIPOR1, SDHB, SERPINA6, SLC14A2, SLC38A6, SRCAP, SRPK3,
ST3GAL6, TAF7L, TAF9B, TCP10L3, TCP11L1, TEDC2, TMEM230, XK, ZNF586, ZNF821, ZNF83, ZNF862

Down-regulated or lower (92):
- ACTR2 (actin related protein 2)
- ADAM11 (ADAM metallopeptidase domain 11)
- ADRA1A (adrenoceptor alpha 1A)
- ADRB3 (adrenoceptor beta 3)
- AGER (advanced glycosylation end-product specific receptor)
- ALOX5 (arachidonate 5-lipoxygenase)
- ALX3 (ALX homeobox 3)
- ANXA2P3 (annexin A2 pseudogene 3)
- ANXA7 (annexin A7)
- APC2 (APC regulator of Wnt signaling pathway 2)
- ARHGAP25 (Rho GTPase activating protein 25)
- ARID4B (AT-rich interaction domain 4B)
- ARID5B (AT-rich interaction domain 5B)
- ASGR1 (asialoglycoprotein receptor 1)
- ATP2B4 (ATPase plasma membrane Ca2+ transporting 4)
- BAG3 (BAG cochaperone 3)
- BAHCC1 (BAH domain and coiled-coil containing 1)
- BBS4 (Bardet-Biedl syndrome 4)
- BHLHE40 (basic helix-loop-helix family member e40)
- BMP4 (bone morphogenetic protein 4)
- BMP7 (bone morphogenetic protein 7)
- BPHL (biphenyl hydrolase like)
- C3 (complement C3)
- CASP3 (caspase 3)
- CCDC88A (coiled-coil and HOOK domain protein 88A)
- CCNH (cyclin H)
- CD6 (CD6 molecule)
- CDKN1C (cyclin dependent kinase inhibitor 1C)
- CDV3 (CDV3 homolog)
- CEP57 (centrosomal protein 57)
- CYP1A1 (cytochrome P450 family 1 subfamily A member 1)
- CYP2A7P1 (cytochrome P450 family 2 subfamily A member 7 pseudogene 1)
- DAXX (death domain associated protein)
- DDX3X (DEAD-box helicase 3 X-linked)
- DMAC2L (distal membrane arm assembly component 2 like)
- DNAH17 (dynein axonemal heavy chain 17)
- DNAJC4 (DnaJ heat shock protein family (Hsp40) member C4)
- DPH5 (diphthamide biosynthesis 5)
- DYRK1B (dual specificity tyrosine phosphorylation regulated kinase 1B)
- FBXO42 (F-box protein 42)
- FGA (fibrinogen alpha chain)
- FHL2 (four and a half LIM domains 2)
- FKBP1A (FKBP prolyl isomerase 1A)
- FOXI1 (forkhead box I1)
- GAA (alpha glucosidase)
- GBX1 (gastrulation brain homeobox 1)
- GNG11 (G protein subunit gamma 11)
- GPAA1 (glycosylphosphatidylinositol anchor attachment 1)
- GPR137 (G protein-coupled receptor 137)
- GRIN1 (glutamate ionotropic receptor NMDA type subunit 1)
- HACL2 (2-hydroxyacyl-CoA lyase 2)
- HMGA2 (high mobility group AT-hook 2)
- HNRNPUL1 (heterogeneous nuclear ribonucleoprotein U like 1)
- HR44
- HRC (histidine rich calcium binding protein)
- IDH1 (isocitrate dehydrogenase (NADP(+)) 1)
- IL15 (interleukin 15)
- IL16 (interleukin 16)
- IL6 (interleukin 6)
- JMJD6 (jumonji domain containing 6, arginine demethylase and lysine hydroxylase)
- KXD1 (KxDL motif containing 1)
- MPP3 (MAGUK p55 scaffold protein 3)
- MVB12B (multivesicular body subunit 12B)
- NIPSNAP1 (nipsnap homolog 1)
- NMT1 (N-myristoyltransferase 1)
- OR7C1 (olfactory receptor family 7 subfamily C member 1)
- PCM1 (pericentriolar material 1)
- PPP1R14B (protein phosphatase 1 regulatory inhibitor subunit 14B)
- PRR15L (proline rich 15 like)
- PTPRK (protein tyrosine phosphatase receptor type K)
- RFC2 (replication factor C subunit 2)
- RFX5 (regulatory factor X5)
- SGF29 (SAGA complex associated factor 29)
- SMNDC1 (survival motor neuron domain containing 1)
- SOX11 (SRY-box transcription factor 11)
- STAT5B (signal transducer and activator of transcription 5B)
- TCERG1 (transcription elongation regulator 1)
- TIAM1 (TIAM Rac1 associated GEF 1)
- TIMM9 (translocase of inner mitochondrial membrane 9)
- TNPO2 (transportin 2)
- TUBB6 (tubulin beta 6 class V)
- UBE2L6 (ubiquitin conjugating enzyme E2 L6)
- VPS72 (vacuolar protein sorting 72 homolog)
- YRDC (yrdC N6-threonylcarbamoyltransferase domain containing)
- ZNF783 (zinc finger protein 783)
- ZNF787 (zinc finger protein 787)
- ZNF79 (zinc finger protein 79)
- ZNHIT2 (zinc finger HIT-type containing 2)
- ZNHIT3 (zinc finger HIT-type containing 3)
- ZNHIT6 (zinc finger HIT-type containing 6)
- ZSCAN12 (zinc finger and SCAN domain containing 12)
- ZYX (zyxin)
